Gene set: Genes Down-Regulated In HD Vs Normal APCs GSE105041
Species: Homo sapiens
Database: Enrichr library HDSigDB Human 2021
Study: GSE105041
Set type: gene signatures collected for Huntington's disease research
Resource: https://www.hdinhd.org/

Genes (987):
ABHD14B ABHD4 ABI3 ABLIM1 ACAP1 ACCS ACP3 ACTG2 ACVR1C ADAM28 ADAMTS8 ADAMTSL4 ADAP2 ADCY7 ADCY8 ADGRG6 ADPRH ADRA2A ADTRP AFAP1L2 AGA AGMO AJAP1 AK4 AK4P3
ALCAM ALDH1B1 ALDOA ALDOC ALOX5AP AMACR AMIGO2 AMZ1 ANG ANGPTL7 ANKRD35 ANO5 ANXA11 ANXA2 ANXA2P2 ANXA8 ANXA8L1 AOAH APLN APOC1 APOL6 ARF4 ARFGEF3 ARG2 ARHGAP30
ARHGAP36 ARHGDIB ARHGEF16 ARHGEF37 ARHGEF5 ARID3C ARK2C ARL4A ASIC1 ASIC2 ASNS ASS1 ATP10A ATP13A2 ATP1B4 ATP2B3 ATP6AP2 ATP8A2 B3GALT2 B4GALT1 BABAM2 BACE2 BAHCC1 BBOF1 BCHE
BCL2A1 BEAN1 BEST1 BEX3 BEX4 BHLHE40 BIRC7 BMP1 BMP4 BORCS8-MEF2B BST1 BTC C1QL3 C1QTNF3 C8G CA10 CABYR CACNA1I CACNA2D3 CADPS CADPS2 CALCA CALHM6 CAMKK1 CAPSL
CARD6 CASP4 CASP5 CAV2 CCDC110 CCDC200 CCDC80 CCIN CCL11 CCL13 CCL5 CCL8 CCN1 CCN5 CCPG1 CD274 CD72 CD82 CD96 CD99L2 CDC50B CDH10 CDH3 CDKL4 CDKN1C
CDS1 CEBPZOS CERKL CFAP251 CGB1 CGB2 CGB3 CGB5 CGB7 CGB8 CH25H CHAC1 CHCHD2 CHCHD2P9 CHGB CHI3L1 CHMP1B2P CHMP4C CHN2 CHST15 CHST5 CHST6 CHSY3 CHURC1-FNTB CILP
CITED2 CLDN1 CLDN16 CLIC3 CLIC5 CMAHP CMPK2 CMTM8 CNTN1 CNTN4 CNTN6 COL11A1 COL25A1 COL4A1 COL4A2 COL4A4 COL5A1 COL5A2 COL6A6 COL8A1 COLGALT1 CORIN CORO2A CPA4 CPN2
CPNE5 CPVL CPXM2 CRTAC1 CRYBB1 CSF1 CSF1R CSF2 CSF2RA CSPG4 CSRP1 CSRP3 CST7 CTH CTSW CYP11A1 CYP26A1 CYP26B1 CYP2S1 CYP39A1 CYTH4 DACT1 DCAF12L1 DCAF12L2 DCBLD1
DDIT4 DEGS2 DENND1C DEPP1 DEPTOR DES DGAT2 DGKK DLEU7 DLX5 DMGDH DMKN DMTN DNAJC12 DNAJC15 DOC2B DOCK9 DOK6 DPP4 DQX1 DRC11 DSC1 DSC2 DSG2 DTX2
DUSP14 DYNC1I1 DYSF ECE2 ECSCR EDIL3 EEF2KMT EGFL6 EHD4 EIF4EBP1 EIF5A EIF5AL1 ELFN2 ELL2 EMB EN1 ENPP4 ENPP5 EPCAM EPHA3 EPHX2 EPS8L2 EPYC ERMN ESRP1
ESRP2 ETS2 EVI2A EVI2B EXPH5 EXTL1 F8 FABP4 FABP6 FAHD2A FAHD2B FAIM FAM110C FAM162A FAM78A FAM86B1 FAM86B2 FBXL22 FBXL8 FBXO15 FBXO39 FBXW4 FERMT1 FGFR4 FKBP5
FKBP7 FLNC FMNL1 FMO3 FNDC1 FNTB FOXD1 FOXS1 FRAS1 FRK FRMPD4 FTSJ1 FTX FUT4 FZD6 G0S2 GABBR2 GABRA2 GABRA3 GADD45B GALC GALNT13 GALNT18 GALNT3 GALNT6
GAPDH GARS1 GAS5 GAS6 GASK1B GDF6 GEMIN7 GFRA1 GJA5 GJB2 GJB6 GJC2 GLIS2 GLP2R GLRB GNA14 GNG11 GOLGA7B GOPC GPC5 GPR132 GPR18 GPR20 GPR68 GPR85
GPR87 GPRIN2 GPRIN3 GPSM3 GPX8 GRAMD2B GRAP GRAPL GRIA4 GRM1 GSAP GSN GSTA1 GSTA2 GSTA3 GSTA5 GSTM3 GVINP1 H2AJ H2BC18 H4C1 H4C11 H4C12 H4C13 H4C14
H4C15 H4C16 H4C2 H4C3 H4C4 H4C5 H4C6 H4C8 H4C9 HACD4 HAPLN1 HAX1 HBEGF HCCS HCK HCST HEPHL1 HERPUD1 HHAT HIC1 HM13 HMX2 HMX3 HOTAIRM1 HOXA-AS3
HOXA1 HOXA3 HOXA4 HOXA5 HOXA6 HOXA7 HOXB6 HOXB9 HOXC4 HOXC5 HOXC6 HOXC8 HPSE HSD17B6 HSF2BP HSPA1L HSPA2 HSPB6 HSPB7 HSPB8 HTR1D HTRA3 HYLS1 IAH1 ICA1
ICAM1 IFITM10 IGFBP3 IGFL2 IGFL3 IGFL4 IL12RB1 IL13RA1 IL1RAP IL20RB IL27RA IL2RB IL4I1 IL7R INHBE INSC INSIG1 IQANK1 IRX1 ISL1 ISLR ISM2 ITGA11 ITGA4 ITGB2
ITGB5 ITGB6 ITIH3 ITIH5 ITPR3 JAK3 JAZF1 JCHAIN JDP2 JMJD6 JPH2 KANK4 KCND2 KCNE4 KCNH1 KCNJ15 KCNJ5 KCNMB1 KCNS1 KCTD11 KCTD14 KIF16B KIF26B KIF6 KISS1
KIZ KLC3 KLF10 KLF14 KLF17 KLHL31 KLRD1 KRT18 KRT4 KRT5 KRT7 KRT8 KRT81 KRT83 KRT85 KRT86 KSR2 L1TD1 LACTB LAMA2 LAMC2 LAMC3 LAMP3 LANCL3 LAPTM5
LBH LCP1 LCP2 LDB3 LDLR LFNG LGALS8 LGMN LGR5 LGR6 LHB LHFPL1 LHX1 LHX9 LIMS2 LINGO2 LIPT2 LMCD1 LMOD1 LOXL4 LPAR5 LRMDA LRRTM4 LTB LUM
LY75 LY75-CD302 LYSMD2 MACROD1 MAGED1 MAMLD1 MAP1LC3B MAP1LC3B2 MAP3K7CL MARS1 MATN3 MATN4 MCTP2 MDGA2 ME1 MED14 MEF2B MEI1 MEIS3 MEIS3P1 MEIS3P2 MEOX1 MEST METTL26 MFAP2
MFAP4 MFAP5 MGST1 MGST2 MID1IP1 MIF MIR22HG MLH3 MMP10 MMP14 MMP24 MMP28 MMP9 MMRN2 MOK MOV10L1 MPP7 MSR1 MT1X MT2A MTHFD2 MTLN MYBL1 MYDGF MYH11
MYL10 MYL12A MYL12B MYL2 MYL7 MYL9 MYLK2 MYO18B MYO3A MYOM1 MYOM3 MYRF MZT2A MZT2B NANS NBDY NCF2 NDST1 NDST3 NDUFA12 NDUFAF2 NDUFB11 NEFM NEK7 NETO1
NINJ2 NIPAL1 NIPAL2 NIPAL4 NKAIN2 NKX2-1 NKX2-2 NKX3-1 NKX6-1 NLRX1 NMRAL1 NNMT NOMO1 NOMO2 NOMO3 NOS2 NOS3 NPC2 NPTXR NPY1R NPY4R NPY4R2 NR3C2 NR5A2 NRBF2
NRK NSUN5 NSUN5P2 NT5DC1 NTF3 NTN5 NTNG1 NTRK2 NUCB2 NUDT18 NUP62CL NUPR1 NUTM2A NUTM2B NUTM2D NUTM2E NUTM2F NUTM2G NXF3 NXPH3 OCIAD2 ODAD2 OGN OLAH OMD
OPLAH OSCAR OTOGL P2RX1 P2RX5 P3H1 P3H4 P4HA2 P4HA3 PADI1 PALMD PAPPA2 PAQR5 PARM1 PARVG PBDC1 PCDH10 PCDH11X PCDH11Y PCDH15 PCDHGA6 PCED1B PCK2 PCLO PCSK1
PCSK9 PCTP PDE11A PDE4A PDE6A PDGFC PDZD2 PEG10 PERP PGBD5 PGK1 PGM1 PHF11 PHGDH PHKA2 PIEZO2 PIK3AP1 PIWIL4 PJA1 PKDCC PKIB PKNOX2 PKP1 PKP2 PLA2G4C
PLAU PLCG2 PLEK2 PLEKHN1 PLOD2 PLP2 PLXDC2 PMAIP1 PMM2 PODNL1 POU2F2 POU2F3 PPIC PPME1 PPP1R13B PPP1R13L PPP1R3C PPP4R4 PRDM1 PRDX4 PRELP PRG4 PRICKLE1 PRICKLE3 PRKCH
PRLR PRR15 PRRG1 PRRG4 PRSS22 PRSS35 PSAT1 PSCA PSD4 PTER PTGDR2 PTGDS PTGR1 PTHLH PTK7 PTPN22 PTPN3 PTPRB PTPRR PUDP PWWP3B PXDN PYCR1 QPCT RAB15
RAC2 RAPGEF3 RAPGEF5 RARRES1 RASGEF1A RASGRP3 RASSF5 RASSF7 RBCK1 RBKS RBMS3 RCAN1 RCAN2 REM1 REPS2 RERG RFLNA RFPL4B RGS16 RGS18 RGS9 RHBDF2 RHCE RHD RHOH
RIMS1 RIPPLY3 RNASEL RNASET2 RNF113A RNF125 RNF135 ROS1 RPH3AL RPRM RPS6KA2 RPS6KA6 RRAD RSPH3 RTL3 RUNDC3B RUSC2 RXFP1 S100A14 S100A5 S1PR5 SAA1 SAA2 SACK1B SACK1H
SARS1 SAXO4 SCARF1 SCEL SCN7A SCN9A SCX SEC61G SEMA3D SEMA3F SEMA7A SERPINB9 SERPINE2 SERPINH1 SFRP5 SH2D2A SH2D4A SH3GL3 SHISA2 SHISAL1 SHROOM4 SIRT4 SIX1 SIX6 SKAP2
SLC13A5 SLC15A5 SLC16A3 SLC16A5 SLC19A3 SLC1A1 SLC22A15 SLC25A21 SLC28A3 SLC29A1 SLC2A14 SLC2A3 SLC30A2 SLC3A2 SLC4A4 SLC5A10 SLC5A4 SLC6A9 SLC7A5 SLC7A7 SLC9A7 SLCO2A1 SLCO4C1 SLITRK1 SLX1A
SLX1B SMCO4 SMPDL3B SMYD3 SNAP25 SNCG SNHG15 SNX16 SP6 SPAG4 SPINK1 SPINT2 SPNS3 SPON1 SPRYD3 SPRYD7 SPTB SPTBN5 SPTLC3 SPX ST3GAL5 ST6GAL2 STAC STARD8 STC2
SUGCT SULT1E1 SUSD2 SUSD3 SUSD4 SV2C SYK SYN3 SYNPO SYNPO2 SYT1 SYT10 SYT13 SYT15 SYT15B SYT6 TACR1 TACSTD2 TAGLN TAX1BP3 TBC1D2 TBX10 TCEA3 TCEAL8 TCEAL9
TEC TENM2 TESMIN TFPI2 TGFBI THRB TIE1 TIMP3 TIMP4 TIPE3 TLL1 TLR5 TM4SF1 TM6SF1 TMC3 TMED9 TMEM106A TMEM143 TMEM144 TMEM184A TMEM220 TMEM233 TMEM267 TMEM35B TMEM37
TMEM47 TMPRSS2 TNF TNFRSF10A TNFRSF10B TNFRSF10C TNFRSF10D TNFRSF8 TNFSF18 TNFSF9 TNIP3 TNR TNS1 TP53I11 TP63 TPD52 TPD52L1 TPI1 TPK1 TPM1 TPST2 TRANK1 TREML2 TRIM43 TRIM43B
TRIM49 TRIM49B TRIM49C TRIM49D1 TRIM49D2 TRIM51 TRIM51G TRIM6 TRIM64 TRIM64B TRIM64C TRIM77 TRPC4 TRPC5 TRPM2 TSHZ2 TSPAN8 TUBB6 TUFT1 TXNIP TYRP1 TYW1 TYW1B UBQLN2 UCP1
UGT8 ULBP1 ULBP2 ULBP3 UNC5B UNC5C UNC5D USP25 VEGFC VSIG8 VSTM2L VSTM5 VWA2 VWC2 VWDE WNK4 WNT10A WNT4 WT1 WT1-AS XAF1 XBP1 XDH XIRP1 XK
XYLT2 YARS1 YIF1A YIPF2 ZFAND1 ZFAS1 ZNF281 ZNF385B ZNF474 ZNF503 ZPLD1 ZSWIM4
